Organism: Mus musculus
Source: Enrichr library RNAseq Automatic GEO Signatures Mouse
Set type: genes differentially expressed between conditions of a GEO RNA-seq study

Up-regulated or higher (250):
1500009L16Rik, Abhd15, Acat1, Ccr9, Acp5, Adk, Agpat4, Ahr, Anxa2, Ap3s1, Apobec2, Apol7e, Aqp3, Arhgap15, Ca5b, Calm1, Carhsp1, Ccdc22, Ccl20, Ccr2, Cd40lg, Cd47, Cd55, Cd9, Cdc25b,
Chic2, Cldn10, Clint1, Clstn3, Cmpk1, Cnga1, Cnot6l, Cntn5, Commd8, Coro1a, Cpe, Crip1, Scp2, Cxcr6, Cysltr1, Cytip, Dapl1, Daw1, Ddr1, Dlg2, Dnajc15, Dpp4, Dusp2, Dusp6, Dynlt1b,
Ehd3, Eif6, Emb, Emp1, Exosc6, Fam177a, Fam177a2, Fam20a, Fancd2, Frat2, Ftl1, Fxyd5, Gbp2b, Ggt5, Gimap6, Gja1, Glipr2, Gm11346, Gm11942, GM13225, Gm13233, Gm13237, Gm4735, Gm5801, Gmfg,
Gna15, Golm1, Gpr171, Gucy1a1, Gucy1b1, H2ac1, H3f3a, Hmgb1, Hmgb2, Dap, Ica1l, Id2, Ier2, Ifi204, Igfbp4, Igfbp7, Ikzf3, Il17a, Il18r1, Il7r, Itga7, Itgb1, Itgb3, Itm2a, Jaml,
Jund, Jup, Kcnk5, Kif3a, Klf11, Klf2, Klhdc1, Klhdc2, Klhl5, Klhl6, Klrk1, Ldlrap1, Lgals3, Lgmn, Lmo4, Lpar6, Lsp1, Ltb4r1, Lysmd2, Lztfl1, Lzts2, Map6, Mboat1, Mettl9, Mgarp,
Ms4a4c, Ms4a6b, Myadm, Myo1f, Myo6, Ncoa7, Nebl, Neurl3, Nfkbia, Ngdn, Ngly1, Nme4, Nop53, Nr1d1, Ocln, Orai2, Osr2, Pcsk1, Pde3b, Pde7a, Pdlim4, Pdzrn3, Ggt1, Pik3r5, Pim2,
Plac8, Plekhf1, Plp2, Pole2, Popdc2, Prg4, Prps1, Prr5l, Prss12, Prxl2a, Pycard, Pygm, Qrfp, Rab8a, Racgap1, Rasgrp2, Rcbtb2, Rell1, Rexo2, Rnase4, Zfp36, Rorc, Rpl21, Rpl3, Rpl35rt,
Rpl4, Rps6-ps4, Rtn4rl1, S100a10, Scart1, Scpep1, Sdcbp2, Sell, Serpinb1a, Sertad1, Sgk1, Sgo1, Sh3bp5, Shld1, Slamf6, Slc22a4, Slc25a24, Slc6a19, Slfn2, Smap2, Smtn, Socs2, Sox4, Spry1, Srp54a,
Srp54b, St3gal6, St6galnac1, Stk26, Stmn1, Stom, Sub1, Susd3, Syf2, Syp, Tagln2, Tbc1d10c, Tcf7, Tdrp, Tgtp1, Themis, Themis2, Tmem163, Tmem176a, Tmem176b, Tmem71, Tmem9b, Tnfsf8, Tppp3, Tprg1l,
Tpst2, Trat1, Trgc1, Trgv4, Trim12a, Trmt10c, Trp53i13, Tspo, Tuba1a, Ubb, Uqcrfs1, Ust, Vax2, Vdr, Vipr1, Vps37b, Washc3, Wdr12, Wnt5b, Xylt2, Zbtb32, Zfp386, Zfp534, Zfp704, Zfp985

Down-regulated or lower (250):
Fryl, Cxcr5, Mid1-ps1, Sh3gl3, Krt87, Trp53i11, Mga, Chd2, Cbx6, Ptpn7, Myo1h, Noxa1, Nrp1, Sdc4, Dnmt3a, Cst7, Entpd1, Tox, Ephx1, Parp3, Lamc1, Utrn, Gdpd5, Sema4d, Cybb,
Cd72, Peak1, Rgs3, Il2rb, P2rx4, Cpq, Reps1, Gm3264, Nin, Plpp1, Cbl, Slc35d1, Lrrk2, Bcl6, Nrn1, Slc7a10, Ebi3, Tbc1d2b, Kif13a, Tnfrsf1a, Slc26a2, Gm3667, Itpr2, Rgs9, Jak3,
Il2ra, Rap1gds1, GM21860, Gabrd, Arhgef12, Crtc3, Sytl2, Apobec1, Ptpn5, Hgfac, Tnfrsf9, Abca1, Nucb2, Hectd1, Snx13, Zmiz1, Chst15, Mov10, Srcap, Rragd, Myo1e, Alox8, Tnik, Nnt, Map4k3,
Plcb3, Oas1a, Hgf, Soat1, Sema4b, Kcna3, Clec2i, Rhoh, Rin2, Tmtc4, Atp9a, Niban1, Src, Arl5a, Ikzf4, Swap70, Vps54, Ptpn13, Gramd1b, Bcam, Rab6b, Tle3, Arfgef1, Chd8, Usp40,
D830030K20Rik, Itgae, Ap1g1, Phlpp1, Ighg3, Tnfsf10, Nrip1, Slc16a3, Cish, Hdac9, Ly6e, P2rx7, Frmd6, Tgfbr1, Tns1, Fam3c, Gm3512, Gm3020, Tmem158, St3gal2, Tigit, Klrg1, Mdn1, Bmp7, Lrig1,
Gm6637, Padi2, Hivep3, Trpc2, Lrrc58, Mideas, Tspoap1, Tnfrsf4, Fmnl3, Smad3, Il10rb, Tet2, Susd2, AC149090.1, Sh3d19, Grik5, Enpp5, Gm17131, Trim59, Gpr155, Ncmap, Itgb8, GM42641, H2-Q6, Bmyc,
Akap13, Mgat5, Cd27, Stim2, Phf21a, Fam174b, Gm10409, Cers4, Kmt2a, Pdxk, Slc6a6, Zfyve26, Ccr8, Ikzf2, Supt6, Vps13c, Phtf2, Ptprj, Ddx43, Mast4, Prdm2, Tsc1, Heg1, Gm5541, Zc3h12c,
Baz2a, Vav2, Cd38, Pear1, Foxp3, Trip11, Adap1, Penk, Tnfrsf8, Eml4, Nol10, Slc12a6, Abcb1a, Myo18a, Fhip1a, Ly75, Cd83, Wls, Abcg1, Rcn1, Il21r, Ces2c, Axl, Slc4a7, Chd3,
Whrn, Zfr, Bicd1, Mdfic, Sp6, Tnfrsf1b, Trim2, Srrm2, Actg2, Vill, Odc1, Gfra1, Ttn, Ergic1, Rc3h2, Hacd3, Nbas, Gm15989, Cd74, Tbc1d14, Asxl2, Cemip2, Sh2b3, Btbd16, Gm3739,
Id3, Cep112, Slc2a3, Cyfip1, Lrrc61, Cep250, Zbtb38, Prrc2c, Lrrc32, Gm21748, Scd2, Mmd, Nfatc2, Setd5, Gvin-ps6, Limk1, Igflr1, Slc45a4, Fgf16, Ighm, Tex2, Naip5, Dscam, Map4k5, Itgav

Gene list: Foxp3Rfp Foxp3 Egfpicre Foxp3-Deficient GSE129472 1
Study: GSE129472
